Set: Differentially Expressed Genes In R6/2 LNA-CTG Vs R6/2 LNA-SCB Mice GSE85126
Species: Mus musculus
Database: Enrichr library HDSigDB Mouse 2021
Study: GSE85126
Set type: gene signatures collected for Huntington's disease research
Resource: https://www.hdinhd.org/

Genes (16):
Angptl4, Arhgap17, Crebbp, Ecm1, F13a1, Foxp1, Git2, Gpr137b, Gpr34, Mdh2, P2ry12, Pf4, Pif1, Rpl15, Tgm2, Tob1
